Organism: Mus musculus (genes given as human orthologs)
Source: Harmonizome dataset RummaGEO Gene Perturbation Signatures
Set type: gene perturbation
Association: gene-gene perturbation associations by differential expression of genes across RNA-seq samples from NCBI GEO
Measurement: gene expression by RNA-seq

Decreased expression (14):
- ADGRL4 (adhesion G protein-coupled receptor L4)
- ANGPTL1 (angiopoietin like 1)
- CCDC9B (coiled-coil domain containing 9B)
- CDH5 (cadherin 5)
- CNRIP1 (cannabinoid receptor interacting protein 1)
- GHSR (growth hormone secretagogue receptor)
- GUCA2A (guanylate cyclase activator 2A)
- HTR2A (5-hydroxytryptamine receptor 2A)
- IL2RB (interleukin 2 receptor subunit beta)
- MFAP2 (microfibril associated protein 2)
- MMRN2 (multimerin 2)
- PRRT4 (proline rich transmembrane protein 4)
- RNF39 (ring finger protein 39)
- STAB1 (stabilin 1)

Gene list: GSE199541_2_v_6_mbd2_mouse
wt es derived neural progenitor cells wild type neuronal vs mbd2a gr es derived neural progenitor cells mbd3 ko + delgr neuronal (RummaGEO, )
Study: GSE199541
Link: https://rummageo.com/term-search?q=GSE199541
